Organism: Homo sapiens
Source: Enrichr library LINCS L1000 CRISPR KO Consensus Sigs
Set type: genes differentially expressed after knockdown, knockout, mutation or overexpression of the named gene
Resource: https://maayanlab.cloud/sigcom-lincs/#/Download

Up-regulated or higher (237):
DEPP1, LGALS2, TPSAB1, AP2B1, KRT19, BPGM, CLEC4A, CEBPG, TSPAN1, YWHAH, FPR3, ZNF267, BTG3, DAZAP2, CIAO3, GSTM3, ESM1, ADD3, ACOT9, CDKN1A, RNF5, EAPP, TP53I3, COX7A2L, TMEM140,
MMD, CD52, PSME4, DDIT3, JOSD1, GALC, SMURF2, CPB1, TAP1, HTATIP2, GRB7, FXR1, REG1A, SERPING1, PDZK1IP1, PPOX, PIK3IP1, MMP10, IL2RG, TSC22D1, RCBTB2, PELI2, TPSB2, CHIC2, VNN1,
ATP6V1F, NQO2, PTP4A1, LTB, SCO2, CHPT1, ENTPD1, TAX1BP3, IFIT1, RGS5, SLC3A1, TAL1, IKZF1, CXCL3, CHAC1, ARL3, OGA, EVI2A, KLHL24, NAT1, IFT20, ECI2, C1GALT1, PRKACB, ACOT13,
GPR65, ENPP4, SULT1C2, IRF1, IL7R, MICA, GUK1, TAPBP, OSER1, SPR, CD9, IGSF6, FGL2, GUCY1A1, NKX3-1, CETN2, SLC31A2, GZMA, SNX10, MAGEA3, KLF10, NUDT4, BAMBI, NINJ1, SERINC5,
NELFE, RPA3, RTN1, HLA-DQA1, CD48, CTSZ, RTP4, TFDP2, SH3TC1, BANK1, ATF3, TCEAL9, IFIT2, CLU, E2F3, ALDOB, RIN2, BACH1, GADD45A, DOCK4, AOC1, SLC44A4, CXCL10, MLF1, PSMB9,
FGFR3, NCF2, IDS, DIPK1A, FYB1, BEX3, FGD6, PLAU, CD69, TNFAIP3, PEA15, PLAAT4, RGCC, VEGFA, PALLD, UBE2L6, RSAD2, MEA1, GIMAP6, HSPA6, HCK, RASGRP1, CA2, OLFML2B, LGALS4,
PLVAP, IFI27, TMEM176B, RRAS, MECOM, GALNT3, ZNF165, TUBB2A, ISG20, ARID4B, GBP2, BEX4, CXCL11, COMP, CD2, GIMAP4, TRIB3, DNAJB9, YPEL5, CLEC7A, JAG1, FIS1, ARPP19, CYBB, ASPN,
CLMN, RBM34, CYTIP, PPP1R11, RCAN1, AGTR1, UPP1, KRT81, MAGEA6, VCAM1, RAP1B, MICB, AREG, BLVRB, TNFSF10, DSE, TYMP, NPL, MAP7, JUP, CCNH, JCHAIN, PLA2G7, AP3S1, F2RL1,
WASHC3, SMG7, CYBRD1, ACP5, TMEM176A, OARD1, SERPINI1, EFNA1, PPBP, DAXX, ZNHIT1, INHBA, FXYD2, IFI44, PAK1, APOL3, TLR4, SAT1, CPA3, ADIRF, HSPA2, SLC7A7, CLEC2B, PF4, PDCD10,
NFKBIE, GSTO1, CXCL9, BIRC3, DYRK3, CHMP4A, TFEC, COL10A1, SLC6A8, ASNS, MMP9, CDC5L

Down-regulated or lower (244):
ABCA8 ABCB6 ACSL5 ACTA1 ACTC1 ACTG2 ADCY9 ADGRL2 ADI1 AGPAT5 AGT AHCYL1 AKR1C2 ALDH1A3 ALOX15B AMIGO2 ANXA6 APOD ARL5A ASCL1 ATP1A1 ATP1A2 ATP2A2 AZGP1 BCHE
BMPR1A BNC2 BST2 C3 C7 CADM1 CALCA CALML5 CALR CCNL2 CCT5 CD200 CEACAM5 CHL1 CITED2 CKM CNR1 COLEC12 CRABP2 CRK CTPS1 CTSH CX3CR1 CXCL12 CYB5A
CYP1A2 DAAM1 DAPK1 DBI DCLK1 DCT DDX21 DES DHFR DHRS2 DIRAS3 DLK1 DMD DNAJA3 DSP EEF1D EGR3 EMP2 ENAH ESR1 EXPH5 FABP7 FHOD3 FUS GAS1
GAS2 GOLGA8A GOLGA8H GREB1 HELLS HMG20B HNRNPA2B1 HNRNPA3 HOPX HOXA11 HOXA5 HOXB2 HPGD HS3ST1 HSDL2 ICMT IGFBP5 INSM1 IPO5 IRS1 ISOC1 ITGB2 ITM2A KANK1 KDM5D
KRT10 KRT2 KRT7 LAMP5 LDB3 LGR5 LMNB1 LMNB2 LMO3 LONP2 LPCAT1 LPL LRP4 LTBP3 LUM MAN2A1 MB MCM4 MEIS2 MELK MGP MIF MLPH MOXD1 MPZL2
MRPL12 MSANTD2 MT1M MTA1 MTHFD1 MTUS1 MYBPC1 MYOZ2 NAV2 NCAM1 NCAPD3 NEFH NID1 NKX2-2 NLGN4X NOVA1 NR2F1 NR2F2 NRCAM NRN1 OBSL1 OGN OPHN1 OXTR P4HB
PALMD PAPSS2 PAXBP1 PCLAF PCNA PCP4 PCSK1 PDZRN3 PEBP1 PEG3 PLAC8 PLCE1 PLK1 PLP1 PMP22 PNMA2 PPARG PPL PRDX2 PRKDC PRMT1 PROM1 PTBP1 PTCH1 PUF60
QPCT RAD21 RBM26 RBMS1 RBP1 RELN RET REV3L RHOBTB3 RNASET2 RPS4Y1 RUFY3 S100A7 S100A8 S100B SASH1 SCD5 SCG5 SCRIB SCUBE2 SEMA3C SERPINB3 SERPINB4 SERPINF1 SETBP1
SFRP1 SFTPA2 SFTPB SLC24A3 SLC35E2B SLC5A6 SLC6A14 SLN SNX5 SOX10 SOX11 SPINK5 SPRY2 SRM SRPX SRSF1 SUCLG2 SVIL TBC1D4 TENT5A TFDP1 TFF3 TFPI TGFBR3 TIA1
TIMP4 TMEM255A TMEM45A TNC TNKS TNNC1 TRIP13 TRPS1 TTN TUBB2B TYRP1 UBE2S VLDLR WNT5A WWTR1 YWHAE ZIC1 ZNF512B ZNF589

Set: GJB6
